Gene set: MCF7_Lomustine_10nM_24h
Species: Homo sapiens
Database: Harmonizome dataset Sci-Plex Drug Perturbation Signatures
Description: Lomustine 10nM perturbation in MCF7 cell line at 24h timepoint (Sci-Plex)
Set type: drug perturbation
Association: gene-drug perturbation associations by differential expression of gene following drug perturbation
Measurement: gene expression by RNA-seq

Increased expression (500):
THSD4, TANC2, SLC39A6, PABPC1, PATJ, IGFBP5, RPS8, NEBL, CTNND2, GREB1, ANK3, APBB2, TET2, RPS5, RPS3, MSI2, AGR2, SYTL2, RPL12, DYNC1H1, RPL15, MACF1, SPTBN1, TPR, PARD3,
FXYD3, GOLGB1, RPS29, SCUBE2, SQLE, PGR, NRP1, RPL37, RACK1, NALF1, SLC7A2, AP4E1, HELZ, ZSWIM6, PARD6B, LPP, CADM1, RPS21, ENO1, STC2, FUT8, PHACTR2, INPP4B, NCAM2, COL4A5,
CASK, MAP4K3, TM9SF3, SPINT2, USP32, BCAS1, DIAPH2, MYL6, RPS2, SERPINA2, LMBR1, PTTG1IP, EXOC4, TGOLN2, PICALM, RPL18, TMPRSS4, MKI67, GSK3B, RERE, ITGB1, PTPN1, RPL37A, LARP1, ATP1A4,
DNAJC1, APLP2, BAZ2B, HECW2, SNX29, AHNAK, RPL13A, BIRC6, STT3B, ADGRG6, NRG3, CELSR2, PLOD2, SRRM2, SLC38A1, RPL30, ATP2B1, UGDH, SLC38A2, BCL2, SRGAP1, NOS1AP, POLG2, SGCG, ATP8A2,
ATP5F1E, SACK1B, NPAS3, PLEC, SYNE2, SH3BP5, KDELR1, SYNGAP1, COP1, UBE4A, PACS1, RPL11, SERINC1, MYOF, CAMK1D, XBP1, POLR2A, PHTF2, PDIA6, GPRC5A, RPN1, RPS18, RALGAPA2, KIDINS220, VEZT,
ATXN3, ZNF407, TMEM64, FARP2, MAN1A1, ELAPOR1, RNF115, CPA6, CALR, SLC44A1, SMC4, LPGAT1, WDR43, ADGRV1, LY6E, LGALS3, RHPN2, UACA, BAZ1B, NAA25, TXNRD1, MPP2, SCD, IQANK1, ABAT,
CREBBP, ARPC2, HECTD4, TPD52, ERGIC1, RPL38, ALCAM, HS6ST3, PRKCA, ULK1, SHROOM3, SSR4, MSH3, LRBA, LTBP1, ETFA, COPB2, PDIA3, TESK2, CBFA2T2, SIPA1L2, CDK19, TTC28, AKAP9, COBLL1,
FTL, NIPAL2, EXT1, DSCAM, TMEM164, KHDRBS1, TAPBP, KPNA4, EVL, ROCK1, EFL1, PPP1R15B, DOCK1, CDPF1, REEP3, SPIDR, ZFR, PAPSS2, FRS2, SMARCC2, PMEPA1, MCC, SEPTIN9, SMIM7, TUFM,
ATXN7L1, ATXN1, SPINT1, FUBP3, PNPT1, CRYBG1, AREG, STIM2, UGCG, IRS1, EMP2, ST8SIA4, PHACTR4, ARID4A, SGMS1, MAST4, SFMBT2, PLK2, RPS11, NBEAL1, NECAB1, HIPK2, MAGI3, TUT7, PHLDB3,
SUCO, SLC4A7, CBX6, CCDC170, ZNF217, GLRA3, CDC14A, FAM168B, RPS20, PAN3, SBF2, ARID2, N4BP3, SHANK2, RSL24D1, RPS17, TFDP2, PCM1, MAN2A1, SH3D19, DLG1, ICA1, BAZ1A, DNMBP, SLC30A9,
TOM1L2, AP4S1, SEC24B, STARD13, ITGB4, GBE1, MAP3K3, PNKD, PPP4R2, KPNA1, MRTFA, WWC3, COL4A6, NSD3, COA1, SLC12A2, ASTN2, RPL3, ADAM10, RPL32, SYT12, PYGB, DSPP, ZNF75D, PSD3,
PTPRJ, MRPS18B, GRIK5, NABP2, MECOM, AFG1L, PPP2R5C, SPATS2, ICMT, FAM107B, TBC1D2B, TCF25, MYO10, NFAT5, PIGG, TMED9, SIL1, RERG, KDM5B, SSH1, PDXK, UBA5, CCT5, TMEM41A, VPS45,
DOCK10, LAPTM4B, TBL1XR1, CPT1A, ZNF83, ATP6AP1, RAB2A, PRRT3, BCL11B, HACD2, SLC25A25, CDC123, GIPC1, DIP2B, ATP2C1, STAM2, TBCK, DAZAP2, TACSTD2, P2RX4, GLCCI1, SCCPDH, RPL29, MBOAT2, TMEM150C,
PEMT, TENT4B, CALCR, LRPAP1, WDHD1, ENPP1, RPN2, MTMR1, STX16, ECHDC2, PRPF3, DNA2, RGS6, SLC7A1, RPL10A, GATA3, COMMD1, PRPF40A, AFAP1, RPL6, GALNT11, MYO1B, GINM1, SLC25A21, WSB1,
PSME4, DIS3L2, CMYA5, COX4I1, PPP2R3A, CCDC57, EEA1, ANKUB1, TANC1, NLN, TBC1D5, SAP30BP, ARID3A, MEPCE, IGSF1, CBR4, SNX13, PTEN, ZMYM4, VAMP8, ACTG1, TNFRSF12A, OGA, ABCA2, EHBP1,
ANKRD50, CSNK1G1, ADAM17, MAU2, ACTR10, PARP4, SHMT1, RPS27, GAN, KBTBD2, SOX4, ARHGAP5, NIPBL, UBE2I, MTF2, DTNA, PGM2L1, TOPBP1, MED13, WDR70, ATP9A, UBN1, WWTR1, DCAF11, LDLRAD4,
PLEKHA5, RNF38, CHKA, EEF1A1, PRPF38B, RBBP6, RABL6, SESTD1, SEC63, WDR4, SLC9A8, KDELR2, ETF1, TFF3, FAM117B, RBM33, STAU2, PRKCE, ARHGAP12, UIMC1, TAX1BP1, NPLOC4, DAD1, PIK3R4, ADGRA3,
RPS9, ACYP2, PPP4R3B, ERCC6L2, JMJD1C, FLNB, TTC39A, STXBP5, DENND4C, MB21D2, OSBPL2, MEIS1, SLC39A9, TSPAN15, COL5A1, ZNF516, CELSR1, ABR, GRINA, SERPINA3, HDGFL3, ASAP2, PCDH7, SUMF2, SSR3,
SPTSSB, ADIPOR2, DNAJB12, ATP5IF1, USP48, TOMM70, TRAPPC9, ATP5PD, GAPVD1, UNK, STUB1, PDS5B, KITLG, PDSS2, ATP6V0B, CHTOP, SMC1A, U2SURP, ANO6, NMRAL1, ITPK1, ADNP, GPATCH2, HSDL2, FMR1,
CACNA1C, FARP1, SDK2, TMEM39A, ACVR2B, CD63, KALRN, TBX2, DLGAP5, DNAAF5, GTF3A, TMEM87B, AP1B1, ZNF43, RET, PSMD5, NBEA, NPM1, TLN2, PLCB4, RARA, EXOC7, COL18A1, FTH1, PEX14

Decreased expression (500):
KRT18, IFI6, CUX1, AK1, KRT8, YWHAZ, HSPB1, PKM, POTEF, BCAS3, TPM4, BCAS4, NRCAM, TRIM37, MALRD1, GAPDH, GRHL2, PBX3, ZFHX3, NUCKS1, WWOX, BTBD7, PBX1, RANBP17, STAU1,
CEP350, TUBA1B, ACACA, KMT2C, MED13L, SLC1A5, PPP2R5E, COG5, CAPZB, PPM1D, TMCC1, PTGES3, BRD4, BMPR2, MYO1E, H3-3B, LARGE1, HDLBP, LRP1B, RPL7, GNAS, PFN1, CALU, LITAF, SLTM,
SARS2, RC3H2, NCOR2, H2AJ, DSTN, ERBB4, HMGB1, EIF3B, BSG, RAB31, NUP153, THOC7, ZER1, DDX46, NHSL1, PRKDC, LEO1, TFF1, SMIM44, BRIP1, PRKAR2A, CHCHD3, SOS1, GNAQ, OLA1,
ARID1A, IDH2, ADCY1, ZZZ3, CABIN1, KMT2E, SCAF11, DST, STRN3, STRBP, GRB2, EIF5AL1, CARMIL1, ADAR, DLG5, RAD23A, ZFAND3, MKLN1, ZSWIM5, NUDC, RSF1, EPB41L5, FDPS, SYT1, USP37,
RPL26, AHCYL2, NCOA3, HNRNPUL1, CLIC4, RAD51B, HUWE1, KPNA2, CDKAL1, SLC25A2, KYNU, ZMYM2, SLC24A3, EIF4B, ZHX2, UBE3C, UBE2E1, ARMC9, FUS, NR2F2, NPEPPS, TATDN1, NIPSNAP1, PRKAR1B, ANKIB1,
TNPO1, RDH11, CCNI, SEMA3C, ATP5MC1, RABGAP1L, TBCA, PHYKPL, SMAD2, TNPO2, DDX56, RPS6KA5, VIRMA, HIPK1, SENP6, TAOK1, PSMD8, PDE7A, MAP4K5, DENR, XPO1, CCSER1, SPOP, HNRNPC, CALM1,
XIAP, MROH1, SKIL, NUP210, MED12L, LRRC58, MTHFD1, RAP1B, PI4KB, ANAPC16, SPG11, UNC45A, CACNG4, RARG, WIPF2, NPRL3, REPS1, NCKAP5, EZH2, ANKS1B, LOC112694756, UBA1, ANAPC5, CXXC5, APPBP2,
PPP1R13B, CUL5, AGO2, EEIG1, C1QBP, MYH9, RBM15, CLASP1, METAP2, UBE2R2, WWC1, THOC2, KDM2B, PDZRN3, MGRN1, YTHDF1, IQGAP1, QKI, LIN52, EHMT1, HMOX2, UBR2, MACROD1, TMEM132A, PCED1B,
INSR, ADAMTS19, GMPS, RNF168, DDX42, CCDC92, LRRFIP1, JPT2, MTHFD1L, NINL, TMEM44, PSMA7, MAP3K20, SERP1, DGKH, UBAP2L, TMED3, AGPAT3, ZC3H7B, MARK2, NR1D2, SET, CENPB, RXRA, PER2,
CHD6, CORO1B, ZNRF3, PALLD, BTBD9, ATAD2, IMMP2L, ZNF566, KIF13A, TMEM192, PCNX4, AFG3L2, TRIM28, CA12, DRAM1, AKAP13, PKN2, TBK1, PPP6R2, SETX, RNF130, GTF3C1, CHLSN, PTPN3, SNX27,
CADPS2, PPP4R1, MACC1, CENPF, PAFAH1B1, YWHAB, EZR, IVD, ESYT2, PPP2R3C, TMED8, MRPS27, NSMCE1, PDCD4, PITRM1, HSF1, CABLES1, PPP1CA, RAB11FIP1, SBNO1, EIF3I, B4GALT1, PKIB, GRID1, CD2AP,
SEPHS2, AGAP3, DHDDS, ZNF3, AGR3, COX8A, GNB5, CTDSPL2, TRERF1, KRT19, CAMSAP2, VPS54, SDF4, DMXL2, MRFAP1, RPL7A, RIGI, SMC6, DNASE2, RANGAP1, WDR45, EIF2S1, TOM1L1, ESR1, GINS1,
MRPS21, ATP2A2, DNAJB6, C21orf58, NEDD9, PTRH2, VCL, SFSWAP, PPP3CA, CDIN1, AARS1, SRSF2, TOP3A, RAD54L2, PROC, CAB39, COPE, SCD5, RARS1, DCAF1, GTF2H3, SERF2, FBXL17, SF3A3, TEX2,
IDE, ZHX3, MOB1A, PMM2, FARSA, RAB1A, YBX3, SELENOI, HDAC8, SCMH1, XPO5, TGFB2, SF3B2, ORC5, FOXO1, DLC1, ZC3HAV1, CRK, STAT1, RASSF8, HS3ST3A1, EPHA6, HIF1A, NHLRC2, FANCA,
NDUFS1, CGN, MARCHF7, TXNL4A, TRIO, CTNNA1, FBP1, SLC25A1, YY1AP1, HDAC4, SLC39A11, NCOA6, CRTC3, AP2B1, VCP, SUZ12, NUMB, PCBP3, USP7, ZBTB2, WDR41, GART, RPL4, SLF2, CAPZA1,
GFPT1, ZNF718, CSNK1A1, RHEB, USP13, BZW2, HPCAL1, SYNJ2, MSH2, ABHD18, ITM2B, JPT1, LRRFIP2, TTC19, DDAH1, REV1, NDUFB10, GSTO2, CYB5B, TPM1, TPM3, USP12, LGALS3BP, NDUFAF3, DTYMK,
SOD1, HSD17B10, SPTLC2, ESD, TRIM24, TMX1, SEPTIN6, TBC1D14, TTF1, C1orf159, VTA1, BRPF3, GTPBP10, MEGF9, RAB6A, SNTB2, ARL6IP6, UNC13B, RPRD2, GNGT1, ANP32A, TEAD1, MTA3, TUBGCP5, ZCCHC14,
TAF15, HID1, MTFR1, CHD1, RAD21, TUBB4B, VSIG10, WIPI2, APOD, PLCB1, INO80E, DENND1A, ORAI2, CSE1L, FGF12, MZT2A, SIN3A, CARS2, TLK1, RNF41, KCNMA1, KIAA1958, BABAM2, AUTS2, RNASE1,
HELLS, ZNF609, TTLL10, ZCCHC7, SRPK2, RBM12B, FN1, FBXO33, PRIM2, UTRN, B4GALT5, PTPRG, MGAT5, VPS51, PMS2, IREB2, ANKFY1, PDLIM5, SF3B1, RIPOR3, HLCS, DLGAP4, MYO16, VTI1B, ERI3,
LONP2, PRSS23, TTC7A, LRP10, RPS24, MED27, TAC4, GALNT3, PFKL, EIF4G3, FAM120C, TLE1, ASF1B, YLPM1, UBE2J2, SLMAP, GALNT6, RBM10, NUBPL, SLC27A2, SACK1H, WDR75, AGGF1, HIVEP1, DGKE
